HADHB
Homo sapiens, CM4AI KOLF21J CRISPRi Gene Perturbation Atlas, Harmonizome

Up-regulated genes (224):
ELMO1, LRRC43, SVOP, ZNF532, HLX, OR9H1, IL9R, FFAR4, TCN1, POLR2A, VTN, DDX21, SH2D1B, EME2, TMIGD2, CFP, TGM2, PSKH2, FRG2C, CXorf58, AFP, C10orf120, ADPRHL1, PRR22, RORC,
AMD1, EDDM3A, TBC1D26, GALP, GUCY1A1, CFAP276, THRSP, CCND3, ARL13A, GPD1, FAM187B, CCNI2, CER1, DNAJB9, ARC, SCEL, OLIG3, TGM6, OR13A1, FAM181B, NUDT14, THSD1, POLR2L, ORM2, H2BW1,
SLC16A11, MLXIP, SLC14A2, SLCO1C1, CLEC6A, PARP3, P3H3, CEACAM16, TSPYL4, NXF3, RSPO3, STRIP1, DNAH12, FNDC9, FAM177B, ITGAD, ACO1, FOSB, GATA4, EPX, SOX18, ETNPPL, INPP5K, ADTRP, AZGP1,
DRP2, FOXI2, TTC16, PCDHB6, ADAM18, AQP10, APOL2, FAAP100, TAOK3, RIGI, OASL, DEGS1, DES, TPSD1, NANOS2, IDUA, EBNA1BP2, CXADR, CSAG1, RASSF9, RPS26, POSTN, GREM1, FATE1, WFDC6,
ITPR2, ABCA6, MAN2B1, GPR20, CD6, AKT1, ATG14, TEKT2, LAMTOR1, TOPAZ1, RHOJ, TPTE, FAM184B, PF4V1, PEAK3, SLC26A4, MMP12, RFX6, C3AR1, SGCA, UBE2L5, RBM19, C1QL2, LHX2, ATP13A5,
ZNF519, PDYN, GNLY, PCDHGA12, OVOL3, DIDO1, CALHM3, NPPC, NXPH1, NMUR1, OLAH, CXCL13, OR56B2, RAET1E, FZD1, SPATA31H1, XPNPEP1, ADAMTS7, TRAF6, CYLC1, ASIC1, VASP, FAM9B, MMP26, OR52N5,
SLC26A9, PDHA1, PSPH, PDCD1LG2, CIMAP1B, PLAUR, SLC22A15, DUSP15, MYO1F, CFAP100, ODF4, EME1, TIMP4, POF1B, RGS18, SPDYE6, CYP3A43, PDZRN4, ZACN, DKK1, PPP1R14B, LOC124901449, C3orf22, NAT16, FRK,
CPSF4L, COXFA4L3, CCL27, SBSN, TMPRSS13, RELN, IGFBP7, HHEX, C16orf78, AQP1, EYA2, ALKBH1, SPAM1, ADCY2, CMPK2, LBX2, TPH1, SPOCK2, BPIFC, NIPAL4, TMEM52B, CYP2E1, GSC2, FARP2, NXPE1,
SEC22A, HPR, LRRC8C, KATNB1, CRB1, TOLLIP, TRIML2, OR4M2, MICU1, MEIS1, PITX2, ADRA1B, VCX3B, SLC22A6, TMEM151A, IL31RA, DNAJC22, PLA1A, MICOS10, SLC7A13, C9orf78, INSRR, BTG1, KCNE4
